Aspirin-35 mg/kg in Corn Oil-Rat-Liver-0.25d
Rattus norvegicus, Enrichr library DrugMatrix

Set type: genes differentially expressed in rat or human cells and tissues after a compound
Resource: https://ntp.niehs.nih.gov/drugmatrix/

Up-regulated or higher (319):
Dynll1 Nr0b2 Lipc Sdc2 Psma6 RGD1564906 Hmgcr Gc Txn1 Polr2g Atp5pb Lgals8 Tceal9 Comt Ivns1abp Cyp2c22 Rbis Ubl3 Mgmt Vdac3 Nme3 Ftcd Use1 Cyp7a1 Adh1c
Sc5d Phb2 Cdv3l1 Sypl1 Ccz1 Chmp5 Sorbs1 Pmpca Tbce HSD3B Klkb1 Rnf130 Apoe Calm2 Tmed7 Klf9 Nsdhl Fasn Plcg1 Uqcrh Rida Gnpnat1 Ebp C1h11orf58 Sparc
Ppif Dram2 Fetub Gk Tmem183a Sult1a1 Npm1 Depp1 Nudt7 Hnrnpm Il1rap Atp5po Papss2 Ammecr1l Mrpl11 Cept1 Hmgcs1 Slc25a33 Pon1 Idi1 Aadac Reln Hnrnpa1 Ctcf Insig2
Atp5mc3 Pon2 Txndc12 Cebpd Rps5 Sub1 Acadl Ndufb11 Cdc50a Selenop Macroh2a1 Bzw1 Cdh1 Rpl23 Ifngr1 Enc1 Msmo1 Abhd8 Slc40a1 Nupr1 Fabp7 Pkig Cyp2e1 Tsku Rpl18
Fmo3 Park7 Ergic1 Rnf103 Zfand6 Tfrc Aasdhppt Ube2v2 Asgr1 Acsl4 Hmgn1 Tmed9 Tsc22d3 Rreb1 Pitpnb Abhd2 Ctsf Dstn Rps8 Erlin1 Col14a1 Cdo1 Sult2a1 Mpc1 Plaat3
Aldh6a1 Pgam1 Fndc3a Cyp51 Snrpel1 Pdia5 Tram1 Btf3 Pgrmc1 Magt1 Btbd1 Hnrnpk Uox Tgoln2 Stmn1 Serpina10 Selenow Secisbp2l Trappc12 Cd74 Ccl6 Otc Sdcbp Ces1c Pccb
LOC685548 Rab6a Polr2f Bud31 Rhoa Adtrp Pemt Ndufb7 Mterf4 Osbpl9 Eif3h Acly Ostf1 Glod4 Tm9sf2 Dhtkd1 RGD1565157 Nudt4 Agxt2 Ilk Rad23b Nit2 Wdr13 Ltap1 Pah
Rps19 Trak1 Nrep Chordc1 Mtarc2 Echdc2 Nfib Rps6 Hibadh C8b Taf13 G3bp2 Prdx4 C4bpb Canx Itih4 Ugp2 Pnrc2 Srd5a1 Pex13 Ube2f C3 Uqcrc2 Itpa Pacc1
Ccdc80 Sar1b Hspb8 Os9 Snrnp25 Esd Cfap20 Dpyd Scp2 C9 Bckdhb Spp2 Avpr1a Serpina3c Pnp SULT1C1 Cyp1a2 Rnase4 Cd302 Kmo Cd1d1 Mvd Washc3 Rps20 RGD1309362
Zfyve21 Acox2 Cyp2a2 Srek1ip1 Sult1b1 Psma5 Gck C2 Rpsa Atp5mf Hp St3gal6 Fam98a Enpep Ppp2r1b Xpo7 Clpx Cltc Tmed10 Bcap31 Cr1l Fads1 Dpys Manba Tcp1
RT1-Da Ugt2b15 Selenof Ifrd1 Zfp189 Pbld1 Rnf139 Adamts1 Eif2ak4 Alas1 Zfp354a Scarb1 Herpud1 Echs1 Mbl1 Mal2 Cp Abat Upb1 Immt Psmc1 Hspe1 Hsbp1 Spcs3 Ankrd13c
Acss2 Apcs Rbp1 Ca3 Ndufa3 Hadh Hspa8 Rpl32 Ppp1r3c Anxa1 Gstm1 Gsta3 Aif1 C1galt1c1 Pawr Rbbp7 Nedd8 Apoa5 Nedd4 Akr1d1 Tmcc2 Nme2 Nnt RGD1565889 Snw1 Mrfap1
Kdelr2 Enpp2 Tmed2 Hacd2 Rnls Snx5 Ces1e Rnaset2 Nr1i2 As3mt Eif5b-ps1 Tprg1l Laptm4b Cyp2c6 Havcr1 Acaa2 Akr1c14 Slco2b1

Down-regulated or lower (281):
Abcb11, Abcc6, Abhd14b, Abtb2, Acaa1b, Acadvl, Acat1, Acsl1, Adipor2, Adora3, Adra2b, Agt, Ahcy, Ak3, Akap4, Akr1a1, Alad, Alb, Aldh3a2, Amacr, Ang, Aox1, Apoc1, Arf4, Asgr2,
Asic3, Asxl1, Atp5f1c, Atp5f1d, Atp5mc1, Atp5mc2, Atp6v0b, Azgp1, Baat, Bach1, Banf1, Brd2, Bri3, Bsg, C1qa, C4bpa, C5l1, Capn15, Cavin3, Cbs, CES5, Chpt1, Chst10, Cideb, Cisd1,
Clcn1, Clta, Clu, Cmbl, Copb2, Cox5a, Cpb2, Cpd, Cpn1, Cpne3, Cpt1a, Creg1, Crot, Crym, Csad, Csrp1, Ctdsp1, Cth, Cxcl12, Cxxc5, Cyb5a, Cyp2c11, Cyp3a23-3a1, Cyp4f6, Cyp8b1,
Dapk1, Dcxr, Ddx6, Decr1, Dnajc3, Dnase1l3, Dnpep, Dusp2, Eci3, Eef2, Eif4ebp1, Eif4g2, Ephx1, Ephx2, Etfb, Ethe1, Faap24, Fabp1, Fads2, Fahd2a, Fbp1, Fgb, Fkbp11, Fmo1, Foxa3,
Fth1, Furin, G0s2, G6pc1, Gadd45a, Galnt11, Galnt2, Gamt, Gars1, Gckr, Gda, Gdf15, Ghdc, Gjb1, Gldc, Glod5, Gnmt, Gphra, Grhpr, Gsta2, Gtf2h5, Gys2, Haao, Hadhb, Hand1,
Hao2, Hectd1, Helz2, Hmga2, Hpn, Hprt1, Hrg, Hsd17b2, Hsd3b7, Hspa5, Ibsp, Id2, Id3, Ier2, Il6st, Inhbe, Isca2, Junb, Katnbl1, Kcna2, Khk, Kmt2b, Lage3, Lamp2, Ldha,
Lhfpl3, Lman1, LOC679725, Mag, Masp2, Mat1a, Med1, Mgat1, Mgat3, Mgst1, Mif, Mmp2, Mpst, Mrps35, Mrps5, Mrps9, Msrb1, Mxd4, Ndufa5, Ndufb8, Ndufs2, Ndufs7, Ninj1, Nipsnap1, Nipsnap3a,
Nlgn2, Nptxr, Oas1k, Orm1, Osgin1, Pabir1, Papss1, Pcmtd2, Pdk1, Pecr, Perp, Pfkfb1, Pgap6, Pgk1, Pigr, Pkd2, Pklr, Plbd2, Pld2, Plg, Plpp3, Popdc2, Ppa1, Ppm1f, Ppp4r3a,
Prdx1, Prkd3, Proc, Prodh2, Prph, Prpsap2, Psma1, Psma2, Psmb7, Psmd3, Psmd4, Psph, Pth2r, Pts, Pxmp4, Rab11a, Rai14, Rarres2, Rdh7, Retsat, Rexo2, Rmnd5a, Rpl10, Rpl12, Rpl39,
Rpl6, Rps10, Rps15, Rrp7a, Sars1, Scn4a, Sdhb, Selenbp1, Serpina3m, Serpina3n, Serpini2, Sert1, Shmt2, Sigmar1, Slc10a1, Slc22a1, Slc22a18, Slc22a7, Slc25a25, Slc25a30, Slc27a2, Slc2a2, Slc66a2, Slpi, Smad5,
Smim14, Smpd1, Spon2, Ssr2, Stmp1, Sult1e1, Swi5, Tacr1, Taldo1, Tln2, Tmbim6, Tmem147, Tmem176a, Tmem205, Tmem256, Tmem53, Tnf, Tnfsf12, Tor1a, Tpsb2, Tpt1, Trnt1, Tst, UGT1A6, Urah,
Usp18, Usp2, Vps51, Vrk3, Wfdc2, Zfp36l1
